Leishmania major_human_dendritic cells_GDS5086_microbe:149
Homo sapiens, Enrichr library Microbe Perturbations from GEO

Study: GDS5086
Set type: genes differentially expressed after infection
Resource: http://www.ncbi.nlm.nih.gov/geo/

Up-regulated or higher (248):
ACSL1, ACTG1, ADM, ALOX15, AQP3, ARF6, ARFGAP3, ARL4C, ARL8B, ARRDC4, ASAP1, ATF3, ATF4, ATP13A3, ATP1B1, ATP2B1, B2M, B4GALT5, BCL2A1, BID, BIRC3, BLOC1S6, BTG1, BZW1, C11orf96,
C17orf58, C5AR1, CALM1, CCL17, CCL20, CCL3, CCL4, CCL5, CCRL2, CD1A, CD274, CD40, CD44, CD58, CD83, CDKN1A, CEBPB, CEP170, CHSY1, CKS2, CLDN1, CLEC10A, CLEC4A, CLEC7A, CLIC4,
CLK1, CMTM6, COXFA4L3, CPEB4, CSF1, CSF2RB, CST7, CTNNAL1, CXCL1, CXCL2, CXCL3, CXCL8, CYP1B1, CYP51A1, DCAF6, DDX3X, DDX5, DPM1, DPYSL2, DUSP2, DUSP5, EEF1A1P9, EEIG2, EIF1, ELOC,
EMP1, EMP3, EPOP, EREG, ETV3, FAM107B, FGL2, FNIP2, FTH1P5, G0S2, GADD45A, GEM, GNA13, GPR137B, GPR183, HCAR3, HIF1A, HLA-DQA1, HLA-DRA, HLA-DRB1, HLA-DRB3, HLA-DRB4, HLA-DRB5, HMGCR, HNRNPA3,
HNRNPH1, HNRNPK, HSP90AB1, HSPA1A, HSPA8, ICAM1, ID2, IDI1, IER3, IFIT3, IL12B, IL1B, IL1R2, IL1RAP, IL1RN, IL7R, INHBA, INSIG1, IRF8, JUN, KIF5B, KLF10, KLF6, KMO, KPNA2,
LAMP3, LDHA, LHFPL2, LITAF, LOC100505937, LOC285628, LOC285812, LRP12, LYZ, MAFF, MALAT1, MALT1, MAN1A1, MAP2K3, MAP3K4, MAP3K8, MAPK6, MARCKSL1, MAT2A, MCUR1, METRNL, MIR155HG, MIR22HG, MMP12, MREG,
MSANTD3, MSMO1, MT-CO1, MT-CO3, MT-ND2, MT-ND4, MTHFD2, NAA50, NAMPT, NDP, NFKB1, NFKBIA, NFKBIZ, NPM1, NR4A3, OGFRL1, OPHN1, PALLD, PEA15, PFKFB3, PHLDA2, PIM3, PLAUR, PLEK, PNRC1,
PPIF, PPP1R15B, PPP1R18, PSMA6, PSTPIP2, PTGER4, PTGS2, PTX3, PXDC1, RAB5A, RAB7B, RAP1B, RASSF5, RBM3, RCAN1, REL, RGCC, RGS1, RILPL2, RIT1, RNF11, RPL17, RPSA, RYBP, SAT1,
SDC4, SELENOK, SERINC5, SGTB, SLC16A6, SLC2A14, SLC2A3, SLC38A2, SLC7A11, SNX10, SOD2, SPRED1, SRGN, SRSF2, SUB1, SUSD6, TAGAP, TANK, TFRC, TIPARP, TLR2, TMEM123, TNF, TNFAIP3, TNFAIP6,
TNFAIP8, TOB1, TPRG1, TPT1, TUBA1A, TUBA1B, TUBA1C, TUBB2A, TUBB6, TXN, UBA2, UBE2E1, UBL3, UBTD2, UGCG, USP12, VIM, WFDC21P, WTAP, YWHAG, YWHAZ, ZC3H12C, ZMIZ1

Down-regulated or lower (352):
A2M, ACOT13, ACP5, ADO, AIF1, ALDOA, ANP32B, ANXA2, ANXA2P2, AP2S1, APEX1, APOC1, ARHGDIB, ARHGEF6, ARPC1B, ARPC2, ASAH1, ATP5F1A, ATP5F1E, ATP5PB, ATP5PF, ATP6AP1, ATP6AP2, ATP6V0D1, ATP6V0E1,
ATP6V1F, BCAP31, BEX4, BLNK, BLVRB, BTN3A2, C14orf119, C1QA, C1QB, C1QC, C3AR1, CAP1, CAPG, CARD16, CARD6, CARD8-AS1, CAT, CCL18, CCL22, CCL8, CCNG1, CCR1, CD14, CD52, CD63,
CDIPT, CDKN1B, CITED2, CLEC2B, CLIC1, CNBP, CNOT8, COX4I1, COX5A, COX5B, COX6B1, COX6C, COX8A, CPM, CST3, CSTB, CTSB, CTSC, CTSL, CTSS, CTSZ, CYBC1, CYFIP1, DAB2, DBI,
DCSTAMP, DECR1, DYNLL1, ECHS1, EEF1G, EGR1, EGR2, EGR3, EMC2, EPS15, ERP29, EVI2A, EVI2B, F13A1, FABP4, FABP5, FAM220A, FBP1, FCER1A, FCER1G, FDX1, FOXQ1, FPR3, FTH1, FTL,
FUCA1, FYB1, GABARAP, GALM, GAPDH, GASK1B, GCLC, GGTA1P, GIMAP2, GLB1, GLIPR1, GLUL, GM2A, GMFG, GNB4, GNPDA1, GNS, GPNMB, GPX1, GPX3, GPX4, GRN, GSTO1, GTF2IP1, GYG1,
H2BC12, H3-3B, H3P6, HAT1, HCLS1, HEBP1, HEXB, HLA-B, HLA-DMA, HLA-DMB, HLA-E, HMGCL, HMGN2, HMOX1, HNMT, IDH1, IER5, IFI16, IFI30, IFITM3, IFNGR1, IFNGR2, IGSF6, IQGAP1, IRF2BP2,
IRF2BPL, ISCU, ITGB2, ITM2B, KARS1, KCTD12, LAMP1, LAP3, LAPTM4A, LAPTM5, LDHB, LGALS1, LGALS3, LGMN, LINC01094, LOC100510495, LOC100510692, LY96, MAF, MAFB, MAN2B1, MARCHF1, MDH1, MFSD1, MMADHC,
MNDA, MORF4L1, MPEG1, MRFAP1, MS4A4A, MS4A6A, MT-ND3, MYL6, NAGK, NARS1, NCEH1, NCF2, NCKAP1L, NCOA4, NDUFA3, NDUFB5, NDUFB9, NDUFS2, NDUFS5, NFIL3, NMI, NOP10, NPC2, NPL, OAZ1,
OST4, PABPC3, PAPSS1, PCNA, PFDN5, PGAM1, PIK3AP1, PLA2G7, PLAU, PPIA, PPP1CC, PPT1, PRAG1, PRDX1, PRKACB, PRNP, PSAP, PSMC6, PSMG2, PTGES3, PTMA, PTPRC, PYCARD, RAB13, RAB32,
RAB5IF, RAP2A, RASSF3, RCBTB2, RELL1, RESF1, RGL1, RGS18, RIN2, RNASE1, RNASE6, RNASEK, RNF13, RNF135, RNF149, RPL11, RPL12, RPL13, RPL13A, RPL13AP6, RPL15, RPL19, RPL22, RPL23A, RPL24,
RPL28, RPL30, RPL31, RPL32, RPL34, RPL36A, RPL37, RPL37A, RPL41, RPL6, RPLP1, RPLP2, RPS11, RPS12, RPS15, RPS16, RPS18, RPS2, RPS20, RPS23, RPS24, RPS26, RPS27, RPS28, RPS29,
RPS3A, RTN4, RTRAF, S100A4, S100A6, SACM1L, SAMHD1, SAMSN1, SCP2, SEC11A, SEC22B, SELENOP, SEPHS2, SERF2, SGK1, SGK3, SGMS1, SH3BGRL, SH3BGRL3, SLA, SLAMF8, SLC25A3, SLC25A5, SLC25A6, SLC35A1,
SLC38A6, SLC40A1, SLC49A4, SLC7A7, SMCO4, SMIM15, SNX18, SNX2, SNX6, SOD1, SPCS1, SRP14, SRSF5, STARD7, SUCNR1, TALDO1, TASL, TAX1BP3, TDP2, TGFBI, TGFBR2, TIGAR, TIMP2, TLR1, TLR8,
TM2D2, TM2D3, TM9SF2, TMA7, TMBIM4, TMEM60, TMSB10, TMSB4X, TMT1A, TNFSF13B, TPST2, TREM2, TYROBP, UBA3, UBA52, UBB, UBC, UCP2, UGP2, UQCR10, UQCRB, UQCRC2, UQCRH, UTP3, VAMP8,
YBX1, ZNF217
